Experiment: IRF7 KD HUMAN GSE50588 CREEDSID GENE 2786 DOWN
Species: Homo sapiens
Database: ChEA3 benchmark signatures
Content: genes that go down after a single transcription factor is knocked out, knocked down or overexpressed (GEO study)

Genes (275):
GZMH TNFSF15 HNRNPA1L2 CD84 ABCB7 PITRM1 SLC38A10 MTHFR LRRC47 PIGV NABP1 ARHGEF5 ACADVL VEGFB RASSF6 XTBD1 SLCO2B1 ZNF524 HSP90AB1 THOC1 KCNH6 CEL PES1 PTAR1 ARV1
NDUFA10 ALPP HAUS2 APAF1 TOX2 TMEM17 SRFBP1 PLIN5 RHBDL2 GSDMB IFRD1 SSTR2 ATP6V1E2 PORCN DEAF1 TADA3 CAMSAP1 PLA2G2D SNHG1 ZNF69 NR2F6 MZB1 BLK VPS37C SPN
SMUG1 SLC7A1 COX19 FCRLA NFKBIE ING4 DAGLB MAN1B1 RPS24 ARF3 FNBP4 NCOA6 HELLS PTPN22 PLXNB2 NCOR2 PPP1R12C TFB2M POLR1C SLC4A5 ADCK2 TXN PDHA1 SEMA3E RBM38
CAMSAP2 MRPL45 GOLGB1 MYO3B BAZ2B PKN1 FAM177A1 KLHL18 TMEM106B ARHGAP44 CYB5R1 GPHN SETD2 PHRF1 CHD7 AP1G2 ESRRA GOLGA8B MACROH2A2 CTH CCN2 SPARC CCT4 ORMDL2 PPRC1
COA7 LRBA FKBP14 RAPGEF2 BTAF1 UBE3A MOSPD1 NRSN2 NIN ZSCAN5A TCF25 PHIP ULK1 CCNG1 DNAJB9 GADD45A ARAP1 MMS19 PITPNM1 SULT1A1 CD70 KAZALD1 ITM2A SFPQ MCMDC2
IRAK2 PDCD7 GOLGA6L6 MBD4 AGBL5 TGDS FCSK LMOD3 UBL4A USP49 IMPA1 PPARG ZFC3H1 EHBP1L1 MRPL28 DTWD2 IFT81 TPRG1 PFKM ZNF146 ARL2 USF1 TMBIM1 LYSMD4 ZNF223
ALG6 MED9 IGF2R ZNF549 FNDC3A LINC01018 ATP5MG ADAM15 TMOD1 TMEM127 PYCR1 NOP2 PSMB2 DANCR TBC1D32 PGAM4 COPS2 AP3M2 SHROOM4 ZNF876P WDR33 ASB16 PCNT MEPCE POFUT1
NOL6 RBSN DMC1 UBR4 FTH1 MAST2 RBBP7 RPS7 ITPRIPL2 JMJD8 LRRC74BNL STK38L MBTD1 RPL14 RBM15B GFOD1 CBX6 CLIC6 IRF7 HLA-DOA ATN1 ZNF805 KLK4 ATG14 PSORS1C1
OS9 ABI1 UBE2H ZNF700 ATP2A3 TSPAN33 CMSS1 CA13 INPPL1 GTF3C5 MRPL57 GMPPA ZNF77 CMKLR2 TUT7 HSD17B7 WDR26 KIF3B TNFRSF19 EXOC4 FNBP1 TBC1D24 IL18 NEUROG2 SEC24C
MAPK8IP3 NLRP8 SDHA SH3GLB1 FHL2 SCO2 HMOX1 IL17RD DPH2 PLEKHM2 DCAF16 MCM8 DDIT3 MRTO4 CDC16 DEDD2 EID2B TMEM126B CAPN1 N4BP2 PDE4C KMT2B SLC25A17 ACSS2 DOK3
LEP EML3 SRSF11 SLC22A1 PHGDH NDUFS2 SLC35C1 YARS1 TPP1 CNOT3 CCNB1 ZNF394 LINC01479 RNF220 RPL37 UBE2J2 TATDN3 IL2RB ERAP2 COQ8A EMILIN2 MYC CCDC14 SNRPD3 XIST
